L-Eflornithine (monohydrochloride)_RPMI-7951
Homo sapiens, Harmonizome dataset Tahoe Therapeutics Tahoe 100M Perturbation Atlas

L-Eflornithine (monohydrochloride) perturbation in RPMI-7951 cell line (Tahoe Therapeutics)

Set type: drug perturbation
Association: gene-drug perturbation associations by differential expression of gene following drug perturbation
Measurement: gene expression by RNA-seq

Increased expression (100):
STC1, FN1, VIM, PGK1, MT2A, CD44, ENO1, GOLGA4, VEGFA, GBE1, HSPA5, DSCAM, FAM20C, CALR, LDHA, B2M, MYH9, ASPH, TFPI2, COL1A2, HSP90B1, HNRNPA2B1, CANX, HNRNPU, ITGB1,
CEMIP, HSP90AB1, DOCK5, CENPF, NAV2, IQGAP1, HMGB2, SDC4, ICAM1, ATP2B1, H1-0, CALU, HUWE1, SEPTIN7, INHBA, WWTR1, MCTP2, LRRFIP1, PALM2AKAP2, HIF1A, JARID2, YEATS2, PRRC2C, DCBLD2, FLNB,
PSD3, SMC4, MKI67, NRIP1, TPM4, KMT2E, MMP14, MMP12, ESYT2, ANKRD28, UBC, GPCPD1, DNAAF9, OGA, PTMA, PTPN14, TPX2, FMNL2, P4HA2, BIRC6, AKAP13, NAMPT, PCBP3, ANGPTL4, CALM2,
AFAP1, SUPT5H, DLG1, PPP1R15A, RAD21, SMG1, PJA2, NPAS2, SEC31A, MSN, COL7A1, FNDC3B, APP, FNIP1, ANLN, MACF1, CSDE1, CENPE, CTSB, RB1CC1, TMF1, SPTBN1, AKAP9, CORO1C, GSK3B

Decreased expression (100):
- EGR1 (early growth response 1)
- FBXO32 (F-box protein 32)
- FOSB (FosB proto-oncogene, AP-1 transcription factor subunit)
- CDH13 (cadherin 13)
- ABL2 (ABL proto-oncogene 2, non-receptor tyrosine kinase)
- SLIT2 (slit guidance ligand 2)
- RAB7A (RAB7A, member RAS oncogene family)
- CXCL8 (C-X-C motif chemokine ligand 8)
- PTPRG (protein tyrosine phosphatase receptor type G)
- COL1A1 (collagen type I alpha 1 chain)
- TGFBI (transforming growth factor beta induced)
- GLIS3 (GLIS family zinc finger 3)
- BZW2 (basic leucine zipper and W2 domains 2)
- PARP14 (poly(ADP-ribose) polymerase family member 14)
- LOC102724023 (glutamine amidotransferase class 1 domain containing 3B)
- NABP1 (nucleic acid binding protein 1)
- TENT5A (terminal nucleotidyltransferase 5A)
- SLC2A3 (solute carrier family 2 member 3)
- LRRC23 (leucine rich repeat containing 23)
- LPCAT2 (lysophosphatidylcholine acyltransferase 2)
- NDRG1 (N-myc downstream regulated 1)
- CAV1 (caveolin 1)
- FOS (Fos proto-oncogene, AP-1 transcription factor subunit)
- TEX14 (testis expressed 14, intercellular bridge forming factor)
- ZFP36L1 (ZFP36 like 1 zinc finger CCCH-type)
- FHIT (fragile histidine triad diadenosine triphosphatase)
- IER2 (immediate early response 2)
- EIF4G3 (eukaryotic translation initiation factor 4 gamma 3)
- PARD3 (par-3 family cell polarity regulator)
- TNNC1 (troponin C1, slow skeletal and cardiac type)
- CHST11 (carbohydrate sulfotransferase 11)
- FAM53C (family with sequence similarity 53 member C)
- NCOA7 (nuclear receptor coactivator 7)
- EPAS1 (endothelial PAS domain protein 1)
- WDFY2 (WD repeat and FYVE domain containing 2)
- FRMD4A (FERM domain containing 4A)
- UBE2D3 (ubiquitin conjugating enzyme E2 D3)
- GPRC5A (G protein-coupled receptor class C group 5 member A)
- ADM (adrenomedullin)
- EPSTI1 (epithelial stromal interaction 1)
- ATP5F1E (ATP synthase F1 subunit epsilon)
- ROBO1 (roundabout guidance receptor 1)
- USP3 (ubiquitin specific peptidase 3)
- JUN (Jun proto-oncogene, AP-1 transcription factor subunit)
- TMSB10 (thymosin beta 10)
- CCBE1 (collagen and calcium binding EGF domains 1)
- TLE4 (TLE family member 4, transcriptional corepressor)
- PMP22 (peripheral myelin protein 22)
- SLC24A3 (solute carrier family 24 member 3)
- ADAMTS6 (ADAM metallopeptidase with thrombospondin type 1 motif 6)
- MAP4 (microtubule associated protein 4)
- SOX5 (SRY-box transcription factor 5)
- RYBP (RING1 and YY1 binding protein)
- DIAPH2 (diaphanous related formin 2)
- AFF3 (ALF transcription elongation factor 3)
- FGFR1 (fibroblast growth factor receptor 1)
- SYNE1 (spectrin repeat containing nuclear envelope protein 1)
- RNASEH2A (ribonuclease H2 subunit A)
- PFN1 (profilin 1)
- PRKCE (protein kinase C epsilon)
- IFITM3 (interferon induced transmembrane protein 3)
- RPS20 (ribosomal protein S20)
- TWIST2 (twist family bHLH transcription factor 2)
- TRA2A (transformer 2 alpha homolog)
- TIPARP (TCDD inducible poly(ADP-ribose) polymerase)
- RSAD2 (radical S-adenosyl methionine domain containing 2)
- LAP3 (leucine aminopeptidase 3)
- PDE8A (phosphodiesterase 8A)
- RPS6 (ribosomal protein S6)
- SSBP2 (single stranded DNA binding protein 2)
- EHD2 (EH domain containing 2)
- HECW2 (HECT, C2 and WW domain containing E3 ubiquitin protein ligase 2)
- SNTB1 (syntrophin beta 1)
- PCDHGA2 (protocadherin gamma subfamily A, 2)
- SLC39A14 (solute carrier family 39 member 14)
- DENND1A (DENN domain containing 1A)
- UGCG (UDP-glucose ceramide glucosyltransferase)
- RND3 (Rho family GTPase 3)
- NAV1 (neuron navigator 1)
- MAGI2 (membrane associated guanylate kinase, WW and PDZ domain containing 2)
- KLHL15 (kelch like family member 15)
- DNAJC1 (DnaJ heat shock protein family (Hsp40) member C1)
- CADM1 (cell adhesion molecule 1)
- EGFR (epidermal growth factor receptor)
- HERPUD1 (homocysteine inducible ER protein with ubiquitin like domain 1)
- IRF1 (interferon regulatory factor 1)
- BACH2 (BACH transcriptional regulator 2)
- BICC1 (BicC family RNA binding protein 1)
- RPS12 (ribosomal protein S12)
- RIGI (RNA sensor RIG-I)
- TTYH3 (tweety family member 3)
- BRD4 (bromodomain containing 4)
- CKS2 (CDC28 protein kinase regulatory subunit 2)
- CYP51A1 (cytochrome P450 family 51 subfamily A member 1)
- MARCKS (myristoylated alanine rich protein kinase C substrate)
- SGCD (sarcoglycan delta)
- CEMIP2 (cell migration inducing hyaluronidase 2)
- NOCT (nocturnin)
- SEMA5A (semaphorin 5A)
- CNTNAP2 (contactin associated protein 2)
